Docetaxel (Trihydrate)_RPMI-7951
Homo sapiens, Harmonizome dataset Tahoe Therapeutics Tahoe 100M Perturbation Atlas

Docetaxel (Trihydrate) perturbation in RPMI-7951 cell line (Tahoe Therapeutics)

Set type: drug perturbation
Association: gene-drug perturbation associations by differential expression of gene following drug perturbation
Measurement: gene expression by RNA-seq

Increased expression (100):
- VIM (vimentin)
- PTMA (prothymosin alpha)
- HSP90AA1 (heat shock protein 90 alpha family class A member 1)
- HSP90AB1 (heat shock protein 90 alpha family class B member 1)
- MKI67 (marker of proliferation Ki-67)
- MT2A (metallothionein 2A)
- CENPF (centromere protein F)
- CALM2 (calmodulin 2)
- RPS6 (ribosomal protein S6)
- CALR (calreticulin)
- HSP90B1 (heat shock protein 90 beta family member 1)
- TOP2A (DNA topoisomerase II alpha)
- NPM1 (nucleophosmin 1)
- RPLP2 (ribosomal protein lateral stalk subunit P2)
- RPS12 (ribosomal protein S12)
- HNRNPA2B1 (heterogeneous nuclear ribonucleoprotein A2/B1)
- SMC4 (structural maintenance of chromosomes 4)
- STC1 (stanniocalcin 1)
- RPL37A (ribosomal protein L37a)
- NUCKS1 (nuclear casein kinase and cyclin dependent kinase substrate 1)
- RPS17 (ribosomal protein S17)
- RPS19 (ribosomal protein S19)
- EEF2 (eukaryotic translation elongation factor 2)
- TPX2 (TPX2 microtubule nucleation factor)
- DDIT4 (DNA damage inducible transcript 4)
- ADM (adrenomedullin)
- RPS3 (ribosomal protein S3)
- ZNF292 (zinc finger protein 292)
- CXCL8 (C-X-C motif chemokine ligand 8)
- DNAJC5 (DnaJ heat shock protein family (Hsp40) member C5)
- RPL11 (ribosomal protein L11)
- CKAP2 (cytoskeleton associated protein 2)
- RPL12 (ribosomal protein L12)
- NAP1L1 (nucleosome assembly protein 1 like 1)
- RPS27A (ribosomal protein S27a)
- MYH9 (myosin heavy chain 9)
- HDGF (heparin binding growth factor)
- GOLGA4 (golgin A4)
- SPARC (secreted protein acidic and cysteine rich)
- CBX3 (chromobox 3)
- XPO1 (exportin 1)
- FAM13A (family with sequence similarity 13 member A)
- ANLN (anillin, actin binding protein)
- TUBA1B (tubulin alpha 1b)
- KIF5B (kinesin family member 5B)
- RPS8 (ribosomal protein S8)
- ANP32B (acidic nuclear phosphoprotein 32 family member B)
- RPL5 (ribosomal protein L5)
- RPL23 (ribosomal protein L23)
- TMSB10 (thymosin beta 10)
- FAM162A (family with sequence similarity 162 member A)
- SET (SET nuclear proto-oncogene)
- YBX1 (Y-box binding protein 1)
- RPL32 (ribosomal protein L32)
- PSMA7 (proteasome 20S subunit alpha 7)
- RPL13A (ribosomal protein L13a)
- SPTBN1 (spectrin beta, non-erythrocytic 1)
- RPL36 (ribosomal protein L36)
- EGLN1 (egl-9 family hypoxia inducible factor 1)
- RPL26 (ribosomal protein L26)
- HNRNPA1 (heterogeneous nuclear ribonucleoprotein A1)
- TPT1 (tumor protein, translationally-controlled 1)
- RPLP1 (ribosomal protein lateral stalk subunit P1)
- LUC7L3 (LUC7 like 3 pre-mRNA splicing factor)
- RPS25 (ribosomal protein S25)
- UBC (ubiquitin C)
- PABPC1 (poly(A) binding protein cytoplasmic 1)
- VEGFA (vascular endothelial growth factor A)
- SYNCRIP (synaptotagmin binding cytoplasmic RNA interacting protein)
- NUP58 (nucleoporin 58)
- RPL19 (ribosomal protein L19)
- EIF3A (eukaryotic translation initiation factor 3 subunit A)
- PCBP2 (poly(rC) binding protein 2)
- POLR2A (RNA polymerase II subunit A)
- NAMPT (nicotinamide phosphoribosyltransferase)
- ASPM (assembly factor for spindle microtubules)
- ICAM1 (intercellular adhesion molecule 1)
- ENO1 (enolase 1)
- CKAP2L (cytoskeleton associated protein 2L)
- HILPDA (hypoxia inducible lipid droplet associated)
- ARHGAP11A (Rho GTPase activating protein 11A)
- SF3B2 (splicing factor 3b subunit 2)
- PRC1 (protein regulator of cytokinesis 1)
- TPM3 (tropomyosin 3)
- HNRNPU (heterogeneous nuclear ribonucleoprotein U)
- HNRNPH1 (heterogeneous nuclear ribonucleoprotein H1)
- H1-0 (H1.0 linker histone)
- CKAP5 (cytoskeleton associated protein 5)
- PRRC2C (proline rich coiled-coil 2C)
- SERF2 (small EDRK-rich factor 2)
- CCNL1 (cyclin L1)
- CENPE (centromere protein E)
- RPL7A (ribosomal protein L7a)
- CANX (calnexin)
- FTL (ferritin light chain)
- RPS11 (ribosomal protein S11)
- RPS16 (ribosomal protein S16)
- SRRM2 (serine/arginine repetitive matrix 2)
- PDCD5 (programmed cell death 5)
- LMNA (lamin A/C)

Decreased expression (100):
- FN1 (fibronectin 1)
- FRMD4A (FERM domain containing 4A)
- PSD3 (pleckstrin and Sec7 domain containing 3)
- CD44 (CD44 molecule (IN blood group))
- EXT1 (exostosin glycosyltransferase 1)
- PALM2AKAP2 (PALM2 and AKAP2 fusion)
- TMEM178B (transmembrane protein 178B)
- TIMP3 (TIMP metallopeptidase inhibitor 3)
- WWTR1 (WW domain containing transcription regulator 1)
- VCL (vinculin)
- NPAS2 (neuronal PAS domain protein 2)
- FAM20C (FAM20C golgi associated secretory pathway kinase)
- ZEB1 (zinc finger E-box binding homeobox 1)
- NAV1 (neuron navigator 1)
- AGAP1 (ArfGAP with GTPase domain, ankyrin repeat and PH domain 1)
- LRRFIP1 (LRR binding FLII interacting protein 1)
- HPCAL1 (hippocalcin like 1)
- COL5A1 (collagen type V alpha 1 chain)
- FNDC3B (fibronectin type III domain containing 3B)
- SVIL (supervillin)
- NRP1 (neuropilin 1)
- PTPRG (protein tyrosine phosphatase receptor type G)
- ZBTB20 (zinc finger and BTB domain containing 20)
- HLA-B (major histocompatibility complex, class I, B)
- PCBP3 (poly(rC) binding protein 3)
- COL1A1 (collagen type I alpha 1 chain)
- GLIS3 (GLIS family zinc finger 3)
- PDLIM5 (PDZ and LIM domain 5)
- PITPNC1 (phosphatidylinositol transfer protein cytoplasmic 1)
- LOXL2 (lysyl oxidase like 2)
- JARID2 (jumonji and AT-rich interaction domain containing 2)
- COL5A3 (collagen type V alpha 3 chain)
- ANXA2 (annexin A2)
- SMAD3 (SMAD family member 3)
- TNNC1 (troponin C1, slow skeletal and cardiac type)
- PDE4D (phosphodiesterase 4D)
- B2M (beta-2-microglobulin)
- LDHA (lactate dehydrogenase A)
- DLG1 (discs large MAGUK scaffold protein 1)
- BIRC6 (baculoviral IAP repeat containing 6)
- ASPH (aspartate beta-hydroxylase)
- EGR1 (early growth response 1)
- COL6A1 (collagen type VI alpha 1 chain)
- SEC31A (SEC31 homolog A, COPII component)
- CAPZB (capping actin protein of muscle Z-line subunit beta)
- NFATC2 (nuclear factor of activated T cells 2)
- MAGI2 (membrane associated guanylate kinase, WW and PDZ domain containing 2)
- ANKRD28 (ankyrin repeat domain 28)
- APCDD1L (APC down-regulated 1 like)
- MAML2 (mastermind like transcriptional coactivator 2)
- COL6A2 (collagen type VI alpha 2 chain)
- LPP (LIM domain containing preferred translocation partner in lipoma)
- NDRG1 (N-myc downstream regulated 1)
- ZSWIM6 (zinc finger SWIM-type containing 6)
- TNS3 (tensin 3)
- COL7A1 (collagen type VII alpha 1 chain)
- TPM1 (tropomyosin 1)
- RABGEF1 (RAB guanine nucleotide exchange factor 1)
- NF1 (neurofibromin 1)
- MEF2A (myocyte enhancer factor 2A)
- FBXO11 (F-box protein 11)
- CDH13 (cadherin 13)
- FHIT (fragile histidine triad diadenosine triphosphatase)
- SLIT2 (slit guidance ligand 2)
- DIP2C (DIP2 acetate--CoA ligase C (putative))
- HMGA2 (high mobility group AT-hook 2)
- NRIP1 (nuclear receptor interacting protein 1)
- COL4A2 (collagen type IV alpha 2 chain)
- ITPR1 (inositol 1,4,5-trisphosphate receptor type 1)
- GNB1 (G protein subunit beta 1)
- ZMYND8 (zinc finger MYND-type containing 8)
- MBD5 (methyl-CpG binding domain protein 5)
- ATXN1 (ataxin 1)
- ZNF644 (zinc finger protein 644)
- DNAAF9 (dynein axonemal assembly factor 9)
- HIVEP3 (HIVEP zinc finger 3)
- ABL2 (ABL proto-oncogene 2, non-receptor tyrosine kinase)
- PTPRE (protein tyrosine phosphatase receptor type E)
- RAB7A (RAB7A, member RAS oncogene family)
- ACTN1 (actinin alpha 1)
- ABCA1 (ATP binding cassette subfamily A member 1)
- IQCJ-SCHIP1 (IQCJ-SCHIP1 readthrough)
- LOC112694756 (uncharaterized LOC112694756)
- TGFBI (transforming growth factor beta induced)
- BBS9 (Bardet-Biedl syndrome 9)
- CDK13 (cyclin dependent kinase 13)
- BRIP1 (BRCA1 interacting DNA helicase 1)
- IQGAP1 (IQ motif containing GTPase activating protein 1)
- INTS6 (integrator complex subunit 6)
- ANKRD17 (ankyrin repeat domain 17)
- SHISA5 (shisa family member 5)
- KCNMA1 (potassium calcium-activated channel subfamily M alpha 1)
- MYO1E (myosin IE)
- P4HA2 (prolyl 4-hydroxylase subunit alpha 2)
- MX2 (MX dynamin like GTPase 2)
- MTSS1 (MTSS I-BAR domain containing 1)
- TSPAN9 (tetraspanin 9)
- MICAL2 (microtubule associated monooxygenase, calponin and LIM domain containing 2)
- CLIC4 (CLIC family member 4)
- AOPEP (aminopeptidase O (putative))
